Gene set: Inducible Specific Mpc1 Knockdown GSE152055 1
Species: Mus musculus
Database: Enrichr library RNAseq Automatic GEO Signatures Mouse
Study: GSE152055
Set type: genes differentially expressed between conditions of a GEO RNA-seq study

Up-regulated or higher (250):
A1cf, Abca8a, Abcb4, Abcg1, Ace, Acsl6, Acta1, Actn2, Adamts2, Adamtsl2, Adarb1, Adcy7, Adss1, Alpl, Amot, Amph, Ankrd1, Anxa4, Anxa5, Arfgap3, Arhgap11a, Aspm, Bdh1, Bgn, Brca1,
C1s1, Cacnb1, Cavin4, Ccdc3, Ccdc30, Ccdc68, Ccdc80, Cd109, Cd200, Cd276, Cd34, Cd68, Cdh5, Cdkn3, Cers6, Chmp4c, Cilp, Clec11a, Clec14a, Clec16a, Clec4n, Clic1, Clic5, Clspn, Col14a1,
Col15a1, Col1a1, Col1a2, Col3a1, Col4a2, Col5a2, Col6a1, Col6a2, Col6a3, Col8a1, Cpne7, Cpxm1, Cpxm2, Csrp2, Ctsz, Cygb, Cyth3, Dbn1, Dcn, Ddhd1, Ddit3, Disp1, Dnai1, Dpep1, Dzip3,
Ect2, Efhd2, Efna1, Lbp, Eln, Emp1, Epb41l1, Esr1, Fam114a1, Fam216a, Fam43a, Fbn1, Fhad1, Fhl1, Fmn1, Frzb, Fstl1, Fstl4, Gapdh, Gask1b, Gbe1, Ggta1, Glrx, GM42742, Gnb4,
Gne, Greb1, Grin2c, Grpel2, Gsto1, H1f1, Heatr5a, Hmox2, Hspb1, Ifi211, Igf1, Igfbp4, Igfbp7, Igsf10, Il18bp, Itga1, Itga9, Itgbl1, Itih5, Kif20b, Kif26b, Kif4, Klf10, Knl1, Lama2,
Lama3, Lap3, Lgi2, Lgi3, Lipa, Lipo2, Loxl2, Lpp, Lrrc1, Lxn, Map3k4, Map6, Matn2, Me2, Mest, Mfap4, Mgp, Mical2, Mis18bp1, Mllt11, Mras, Mrps34, Msrb1, Mxra7, Myct1,
Nabp1, Ndrg4, Nid1, Nid2, Nkiras1, Nln, Nme1, Nmrk2, Nppa, Nudt13, Olfml3, Or51e1, Osbpl9, Otub2, Otulinl, Pakap, Pam, Paqr4, Parp3, Pdhb, Pdlim5, Pip4k2a, Pak1, Plekha2, Plpp1,
Postn, Ppfibp1, Ppm1e, Praf2, Prelid3b, Prkab2, Prkar1b, Prkg1, Prnp, Prrg3, Ptgds, Ptger1, Ptn, Ptpn9, Ptprn, Racgap1, Ralb, Rcn3, Rhbdl1, Rnf149, Rom1, Rpe, Rras, Rrp12, Rsad2,
S100a1, Serpine2, Serpinf1, Sft2d1, Sh3d19, Skp2, Slc17a7, Smc2, Smyd1, Sntb1, Sorl1, Sparc, Spdl1, Spring1, Sptan1, Sptlc2, Srpx, Srpx2, Ssc5d, Stil, Sulf1, Susd2, Svep1, Syk, Tafa3,
Tagap1, Tagln, Tgfb3, Thsd1, Thy1, Tigar, Tmem45a, Tmem62, Tnc, Tpm2, Tril, Trim59, Tstd3, Ttc9, Tubb3, Ube2ql1, Ugp2, Usp28, Vcan, Vim, Vopp1, Vps29, Wdr1, Zfp52, Zfp948

Down-regulated or lower (250):
A930018M24Rik, Abat, Abcc9, Abhd18, Ablim1, Acot1, Acox1, Acsm5, Adam22, Adhfe1, Adra1a, Aldh1l2, Aldh6a1, Aldh9a1, Alox5, Anapc13, Ano10, Appl2, Arid5a, Armc2, Armh4, Art3, As3mt, Asb11, Asb14,
Atp2a2, Atrnl1, BC025920, Bcap29, Bckdhb, Bcl2l11, Bhlhb9, Brms1l, Calcoco1, Camk2a, Camk2d, Canx, Carnmt1, Ccdc141, Ccdc7a, Cd28, Cenpf, Cenpv, Cep63, Cfap61, Chd6, Chka, Chuk, Clcn1, Clcnkb,
Clec18a, Clvs1, Cmtm8, Cmya5, Cngb3, Cntn5, Coq2, Corin, Cpeb3, Creg1, Ctnnal1, Cxcr6, Cyb5r2, Cyfip2, Dbt, Dcaf6, Dglucy, Dixdc1, Dlc1, Dpf3, Dpp8, Dpy19l4, Dusp18, Dyrk2, Egflam,
Egln1, Ehhadh, Eif1, Eif1ax, Eif4g2, Emilin2, Epb41l4b, Epha4, Errfi1, Etfbkmt, Farsb, Fbxw7, Foxn3, Fsaf1, Ghr, Gid4, Glrx3, Gm11992, Gm14387, Gm19560, Gm26956, Gm29427, Gm31520, Gm5313, Gm8113,
GM9864, Gpt2, Gramd1b, Gstk1, Gstm2, Gstm7, H2bc21, Hic2, Hipk3, Hnmt, Hspa5, Hycc1, Hyou1, Idh2, Ift81, Immp1l, Inpp4b, Ints7, Irf2bp2, Irs2, Isoc1, Kcna6, Kcnd3, Kcnv2, Khdrbs3,
Klf2, Klf4, Klhdc1, Klhl23, Klhl24, Krt222, Kyat3, L2hgdh, Lgals4, Lifr, Lipo3, Lmbr1, Lpl, Lrrc15, Lrrtm2, Lsmem1, Magt1, Manf, Map3k20, Mapk1ip1, Mccc1, Metap1d, Mlf1, Mpc1, Mpped2,
Mpv17, Mrpl39, Mms19, Msh2, Mturn, Mtus2, Mylk3, Myocd, Myom2, N4bp2, Nadk2, Nampt, Nbn, Neo1, Nnt, Npepps, Nqo2, Nrxn2, Nsmaf, Nt5c2, Oga, Paqr9, Pcdhga11, Pcdhga9, Pcdhgb5,
Pcdhgb7, Pcnt, Pde11a, Pdzd2, Per1, Pirt, Plag1, Plekha5, Plekhh1, Pln, Plp1, Plscr2, Plscr5, Poln, Polr1a, Ppm1k, Ppp1r9a, Ppp2r3a, Ppp3cb, Prepl, Prorp, Psmc5, Ptpn3, Ptpru, Qsox2,
Rbfox1, Rbm15, Retnla, Retreg1, Rgs1, Rgs13, Rgs6, Rims4, Ripor2, Zfp36, Rp1, RP23-234F23.1, Ryr2, Sbk2, Scd4, Scn10a, Aig1, Sgms1, Sh3rf2, Shld1, Slc16a7, Slc1a7, Slc6a9, Slc7a1, Sned1,
Sord, Sstr3, Stum, Svip, Swsap1, Tbc1d4, Tcaim, Tcea3, Tcp11l2, Tlcd4, Tmed5, Tmem135, Tmem82, Tmx1, Tnfaip8, Tor1aip1, Trabd2b, Ttc12, Ube2b, Ubxn10, Vldlr, Vps8, Whrn, Wt1, Yipf7
